Organism: Homo sapiens
Source: Enrichr library RNAseq Automatic GEO Signatures Human
Set type: genes differentially expressed between conditions of a GEO RNA-seq study

Up-regulated or higher (250):
ABHD4 ACADVL ADAMTS1 AFF4 AHRR ALDH1A2 ANKFY1 ANXA2 APOBEC3C APP ARID3A ARMCX3 ATP1B2 ATP6AP1 ATP6V1C1 ATP6V1E1 AURKB B2M BACE2 BARX1 BASP1 BAX BCHE BEX4 BEX5
BTG2 BTG3 BTN2A2 C22orf46P CALCOCO1 CAP2 CAST CCDC117 CCDC127 CCNG1 CDC45 CDKN1A CDKN2B CHD3 CHM CHMP5 CMBL CNN2 CNTN1 CNTRL CNTROB COL1A1 COL3A1 COL6A2 COMT
CRKL CSAG3 CTSA CYFIP2 DAB2 DDB2 DENND4C DEPDC5 DHRS3 DHRS7 DMXL2 DNAAF3 DNAJA1 DNAJB5 DNAJC18 DOCK4 DPYD DRG1 DST DVL2 EEF1A2 EFR3A EHBP1L1 EIF3L EPHA5
ERAP2 FAM50A FBLN1 FDXR FER FLNA FLRT3 FMR1 FOCAD FOXRED2 GABARAP GABRB3 GAS2L1 GDI1 GGH GNE GNPDA1 GNS GPRASP2 GPRASP3 GRAMD1C GRK3 H1-2 H2AJ H3C6
HAUS6 HIF1A HMGCS1 HOXA1 HOXA5 HOXA6 HOXA9 HOXB13 HOXB3 HOXB4 HOXB5 HOXB6 HOXB9 HOXD10 IDI1 IFITM3 IL6ST ITGA1 ITGA5 ITM2C JOSD1 JUP KATNAL1 KLHL9 KREMEN1
KRTAP19-1 LIFR LIMK2 LNPEP LRP1 LRP12 LRP1B MAGEA2 MAGED2 MAPK1 MARCHF6 MASTL MDM2 MED12 MEF2C MELTF MID1 MLLT11 MOXD1 MRPS30 MTMR3 MYO10 MYO1C NAGA NBR1
NDEL1 NIPBL NOTCH3 NR2F1 NR3C1 NTAN1 NYNRIN OPTN OTULINL OXCT1 OXR1 P4HA2 PAFAH1B1 PAM PBX3 PBXIP1 PCDH10 PCDH17 PCDH7 PDE4D PDLIM4 PHLDB2 PHPT1 PI4KA PIMREG
PJA2 PLA2G4A PLEKHG1 PLEKHM3 PLK2 PNPLA6 PPFIBP1 PPIP5K2 PRAME PRKAA1 PRR11 PRSS12 PURB RAB18 RABGAP1 RARB RBFOX2 REEP2 RHOBTB3 RICTOR RIMOC1 RNF167 RNF213 RNFT1 RPL23AP82
RPS27L RRAGA SATB1 SELENOP SEMA6B SEPTIN3 SEPTIN5 SERINC1 SH3BP1 SIPA1L2 SLC44A2 SLC7A11 SMYD4 SNAI2 SNAP29 SNRNP48 SNX19 SPAG9 SPOCK3 SREBF2 SRR ST13 ST6GALNAC6 STAT3 TBC1D32
TCEAL9 TGFB1 TLE4 TMEM184B TMEM219 TMEM256-PLSCR3 TMT1A TNFRSF10B TNRC6B TP53INP1 TP53INP2 TPD52L1 TRAK2 TRAPPC1 TRIOBP TRPS1 UFD1 WDR44 YPEL5 ZBTB4 ZCCHC12 ZMAT3 ZNF608 ZNF70 ZNF703

Down-regulated or lower (250):
SPON1, ITPKB, EI24, CA8, ZPR1, EMC10, ODC1, EFTUD2, CCT6A, FOXRED1, SLC36A4, REPIN1, DDX10, C1orf198, CDON, LDHA, ZNF91, RNF26, ZNF468, NPTX1, NFRKB, SLAIN1, RPS3, DLAT, UNC119B,
HMOX1, FYRD1, TSC22D3, H2AX, GCLM, PUS1, MDC1, DYM, CACNG8, HYOU1, AMOT, CRYGD, SRM, MDN1, TIMP1, CLNS1A, GLA, DPAGT1, HMGN2, SLC6A11, JAM3, AKAP1, GOLGA4, MAGEA3, FZD10,
CADM1, VAMP8, NDUFC2, COTL1, MBNL3, FLI1, CA2, CIRBP, LRATD2, ALDH18A1, CPPED1, RPP30, MAP7D2, TTC12, IGSF21, CEP295, TFCP2, ZDHHC22, RPL36A, ZNF304, NCAPD3, ID3, CTSZ, REXO2, ARMCX4,
NOLC1, TRAPPC4, COL2A1, STT3A, LRP2, DTX3L, SIRAL1, DDX6, CPT2, ABCB6, APLP2, ALDH1L2, HS6ST2, SRSF9, XYLT1, HNRNPA1, BEX1, MRPL3, ABCE1, SLC9D1, RDX, HNRNPM, VAV1, ARCN1, HMBS,
RPS25, UCP2, NLRX1, ATP5MG, CEP57, ITPR3, ESRP2, ZNF83, SWAP70, USP28, ZBTB44, MGST1, ABCA3, ACAD8, RBM41, SLC35F2, ACTR3B, PRTFDC1, SLC25A43, SCD, DDX27, PDLIM5, PUS3, NUP210, SH3PXD2A,
CMTR2, BOD1L1, FOXF1, NPTX2, CYBA, MTMR2, ARHGEF12, PPP2R2C, ZNF202, NAAA, SSBP1, CSTF2, SLC30A9, ZNF502, SYK, GIPC3, UNCX, TIMM8A, PPP2R1B, GAS7, CRMP1, CUTC, RUNX1T1, ACAT1, RADX,
AIMP2, PRPS1, OAF, RIN3, NUP62CL, NUCLEOLIN, FSCN1, FXYD5, NDRG4, LXN, KLRG2, HTATIP2, RCC2, AGAP3, TFDP1, CEBPZ, HNRNPL, LONRF2, AIFM2, PRPF19, CD109, AC055876.1, STK25, CRABP2, IFT46,
TAF1D, ULK2, SDHD, PDAP1, SNRPA1, ZNF320, CABLES1, KCTD12, SLC16A1, ZMPSTE24, AASDHPPT, NALF2, PABPC4, APC2, EIF3B, APOC1, ZW10, SLIT2, MTARC1, MID2, FARSB, TENM1, EN2, ENO1, SLC2A1,
OAS3, GTF3C1, CTD-3088G3.8, FADS2, PDPN, HNRNPA2B1, CNNM1, SLC37A4, SPARC, PTMA, RPUSD4, OAT, TRIM56, VPS26B, TMEM178B, PCYT1B, PNPLA4, GPI, LPCAT1, MANEAL, CALCB, BUD13, KRT8, CD40, GAL,
CTSL, DHCR24, UBE2O, SRPRA, CHEK1, EIF2S3, ZNF518B, NPM3, ELOA, ZNF28, TFAM, POGLUT3, PAFAH1B2, DYNC2H1, ARMCX2, PCDH19, DCUN1D5, TMEM123, TIMM8B, KLC3, ABCF2, HNRNPH2, GLB1L2, HSPD1, KMT2A

Set: Modelling Core Pre-Mrna Haploinsufficiency GSE129619 1
Study: GSE129619
